Gene set: Vinblastine (sulfate)_NCI-H1573
Species: Homo sapiens
Database: Harmonizome dataset Tahoe Therapeutics Tahoe 100M Perturbation Atlas
Description: Vinblastine (sulfate) perturbation in NCI-H1573 cell line (Tahoe Therapeutics)
Set type: drug perturbation
Association: gene-drug perturbation associations by differential expression of gene following drug perturbation
Measurement: gene expression by RNA-seq

Increased expression (100):
EGFR, PDE4D, HSP90B1, SEMA3C, THSD4, GPRC5A, SLTM, ASPH, FNDC3B, DOCK5, LMO7, PM20D1, GRAMD1B, PITPNC1, PTPRM, INTS6, MCL1, CEMIP, ERRFI1, EFNA5, MYOF, AGAP1, PHLDB2, CYP24A1, PDIA3,
HSP90AA1, VEGFC, MCTP1, NPAS2, CCSER1, IMMP2L, RNF213, ATP2B1, RIMS2, VCL, NABP1, SCEL, NFKB1, HIVEP2, SLCO4A1, NR3C1, PHLDA1, ZSWIM6, TANC2, ZNF638, APLP2, BCAR3, SUMF1, RCOR1, RAD51B,
FNDC3A, IGFBP5, TNFAIP8, SMAD3, FOXP1, AHR, FAM13A, CPE, KCNMA1, EPAS1, DSPP, PRKCA, AREG, HOMER1, VMP1, TOP1, TRIP12, NAALADL2, GRB10, RAB27B, TBC1D8, TUFT1, KYNU, MACF1, SETX,
WWOX, NR4A3, CAPZA2, MAML3, EGR1, EXOC4, CD163L1, UBA6, NTSR1, ANKRD11, SMYD3, MBNL2, BABAM2, SLK, ELL2, AKAP13, SLC38A2, COPA, MTHFD2L, DYNC2I1, ATP11A, EIF2AK2, TRAPPC9, LRBA, HECTD1

Decreased expression (100):
GAPDH, ERO1A, TMSB10, TXNRD1, TPT1, LAMB3, DTNA, MT2A, FTL, RPLP1, PTMA, RPS3, RPL35A, EXT1, H1-0, LAMC2, VOPP1, RPL34, EIF1, SEC61G, SEMA4B, HSPA5, RPS8, PRRC2C, LOC112694756,
PLOD2, SLC38A1, RPS24, MYH9, FTH1, PTGS2, NAMPT, PPFIA1, PGK1, RICTOR, RNF169, RPS25, CAPN2, MYL12A, ANKRD10, S100A10, CALD1, B2M, MYO1D, KDM3A, AHNAK, RPL31, SAMD4A, RPS27A, RPLP0,
UBC, ITGA2, RPL8, RPL19, CREB5, RPS23, MACC1, TPD52, RBPJ, RAB7A, DENND4A, HDLBP, RPL11, WDR45B, RACK1, EMP1, RPL12, RPL37A, RAD21, RAB1A, LRRFIP1, NDRG1, FHIP1A, RPS19, OGA,
SOD2, GM2A, RTN4, ACTG1, TKT, AKAP12, RPS14, RPS29, ARFGEF2, RPS27, RPL4, ARL6IP1, SCD, UVRAG, RLF, RPS6, CSTB, RPS21, RABGEF1, ANKLE2, ABLIM1, MYO5B, MXI1, AFF1, CD99
